# Entrainment Binds Higher Order GSE115244 8

Organism: Mus musculus
Source: Enrichr library RNAseq Automatic GEO Signatures Mouse
Set type: genes differentially expressed between conditions of a GEO RNA-seq study

Up-regulated or higher (250):
1700028J19Rik, 2210408I21Rik, 2410002F23Rik, 5031439G07Rik, A930018M24Rik, Abcd2, Acvr2a, Agbl4, Agfg1, Ahcyl1, Ak5, Akap10, Alg10, Ankzf1, Aopep, Arcn1, Arfgap2, Arhgap29, Arhgef25, Arih1, Arnt, Arsi, Astn2, Atxn3, AW549877,
BC030336, Bcar3, Bcas1, Bhmt2, C2cd5, Ca11, Cacna1g, Cand1, Casp2, Ccdc167, Ccnl1, Cct4, Ccz1, Cdh10, Cdr1, Chrd, Clvs2, Cnep1r1, Cntnap1, Cpne9, Cpsf6, Creb5, Csnk1a1, Csnk2a1, D7Ertd443e,
Ddx1, Ddx17, Ddx3x, Dhtkd1, Dhx33, Dnajc7, Dnttip2, Dock9, Drg2, Eif4a2, Elavl2, Emb, Eps8l1, Etnk1, Etv4, Ewsr1, Exd2, Fam131a, Fgf1, Fus, Gab3, Ggps1, Gls, GM10040, GM10181,
Gm10406, Gm21992, Gm26992, Gm28035, Gm38356, Gm38393, Gm45234, Gprasp2, Grip2, Grm8, Hapstr1, Hdac3, Herc4, Hmgxb3, Hoxd11, Hspa4l, Hspb3, Iah1, Igsf9b, Ipo7, Irf2, Itga7, Kansl1l, Kbtbd7, Kcmf1,
Kcna1, Kdm5c, Kif13b, Klhl11, Lamp2, Lars2, Lcor, Lrp1b, Lsm7, Ltn1, Luc7l2, Man1a, Map3k12, Map4k3, Marchf7, Matr3, Mccc1, Med23, Mettl17, Mplkip, Mrpl37, Msi2, mt-Atp8, mt-Co1, mt-Nd1,
mt-Nd3, mt-Nd5, Mterf1b, Mterf3, Mthfsl, Mtif2, Mtmr7, Mtrnr2l7, Mtx2, Muc15, Naa15, Nasp, Ncoa3, Ndfip2, Ndufb5, Nop56, Nr1h2, Nsun7, Nup58, Nxnl1, Odf2l, Ogt, Oprd1, Otud4, Pak5,
Pank1, Papola, Parp2, Pcdhga7, Pcgf1, Pde10a, Pde8b, Pdzd7, Plpbp, Pmpcb, Pnma2, Pnpt1, Pola2, Pou6f1, Ppan, Ppp6c, Mbp, Prickle2, Prkaa2, Ptpn12, Ptpn3, Pyroxd1, Racgap1, Rap1gds1, Rbm12b2,
Rbm15, Rcor3, Rmnd1, Rnf112, Rnf133, Rnf135, Rnf225, RP23-220F20.2, Rpl32, Rpl5, Rrm2b, Rsl24d1, Rtl1, Sacs, Scube1, Sell, Senp6, Septin2, Septin4, Sf3b1, Siae, Skil, Slc30a3, Slc38a1, Slc9a8,
Snhg11, Snhg16, Snrnp70, Sorbs1, Sorcs3, Spice1, Sptbn5, Srsf1, Srsf5, Srsf6, Syngap1, Syt14, Tasor, Tbc1d19, Tbc1d2, Tbce, Thnsl1, Tia1, Tial1, Tirap, Tmem168, Tmem25, Tnfrsf22, Tpcn2, Trappc11,
Trappc8, Trpm7, Ttc14, Ube3c, Ubr1, Vipr2, Vsig10l, Washc4, Wdr37, Xirp2, Ythdc2, Zbed6, Zfand1, Zfas1, Zfhx4, Zfp101, Zfp207, Zfp426, Zfp942, Zfp950, Zfp955a, Zfp983, Zfp994, Zfp995, Zmym2

Down-regulated or lower (250):
Pde6a Nlgn3 Sis Rabgap1 Sdc3 Tmem132a Pecam1 Slc9b2 Bmp3 Ptprn2 Tnfrsf11a D430041D05Rik Trim25 Gm11225 Pxdn Gm4841 Spry2 Wtap Pigk Entpd4b Gm10797 Gbp6 Or2h1b Saa4 Kdm5d
Ces5a Sass6 Zbtb20 St6galnac5 Tox AW822252 Fbln2 Kcnh4 4930529C04Rik Dbpht2 Gfra2 Pkn1 Prlr Tsga13 Ccbe1 Gm20768 Mlec Dcbld2 Alkbh5 Usp53 Slc6a5 Chl1 Tbata Dock10 Mcc
Slc39a1 Paip1 Tmem130 App Azgp1 Ppp1r16b Ankle1 Rflnb Ccl21a Slc31a2 Nudt7 Nptxr Tmem154 Egfl6 RP24-96N12.4 Syt1 Pdk4 Gm43498 BC024978 Ferry3 Syt11 Pcyt1b Pih1d1 Cacng3 Gpr180
Obox3 Comt Ncam1 Acot11 Chpt1 Caps2 Fhip2b Gm10134 Nupr1 Gaa Gm14667 Gstt3 Bud23 Sez6 Gm7337 Shq1 Gm12792 Gipc2 Gm42715 Cplx2 Gm15304 Rab9b Col8a1 Eif2s3y 6030445D17Rik
Olfm1 Ube2u Myo7a Aptx Itgam Galntl6 Lrrc8a Rsph4a Tor1aip1 Cacna2d4 Cspg5 GM11042 Cnga1 Ogfrl1 Slc45a1 Fndc5 Frat2 Ajap1 Elp6 GM10217 Smpd4 Grn Csnk2a1-ps3 Twnk Chst2
Gsg1l Gpr165 Nsun4 Epas1 Sms Calb1 Lingo1 Ttyh3 Clstn1 Bod1l Bud13 Vmn1r61 Fhl3 Ntrk2 Samtor Plekhg3 Stx4a Gucy1a1 Plce1 Fhip1a Mmp17 Elovl6 Klkb1 Ovgp1 Scd3
Ccdc34 Ptprt Aqp7 Klra2 Cdk8 Slc39a2 Ankrd12 Zfp260 Camkv Gm29013 Aplp1 Pick1 Pate9 Ccn3 Dhx16 Spop Ptpn5 GM11027 Creg2 Ctcfl Kcnip3 Wdr72 Nrxn2 Rnf121 Gm5111
Atp9a C5ar2 Trp53i11 Tmco1 Thra RP23-296K6.1 Gm5934 Gm14917 Tnnt1 Slx1b Tlr1 Stxbp6 Ndst4 Gabrd Gabbr2 Lca5l Cck Plp1 Cx3cl1 Ephx3 Acer2 Nfia Nsg2 Rnaseh2b Arf3
Zfp37 Rbp1 Ddx3y Htr1b Slc1a3 Il18r1 St8sia1 Prss22 Gm9443 Nectin1 Igsf11 GM21961 Vangl2 Tmem87a Ppm1h GM17571 Slc26a3 Esyt2 Gm7389 Pik3r5 Ebf1 Sema6a Gnaz Lrrc4b Tmem47
Fyco1 Gm15515 Uty Tacr1 Ly6g6c Rpa2 Tspan7 Gm19087 Timp2 Otof Cask Adra1b Rorb Nrp2 Kcnj4 Dync2i1 Paf1 Fn3krp Unc5d Npffr1 Zfp960 Ifit1 Vit Bmp2k Adgra1

Study: GSE115244
